Organism: Homo sapiens
Source: Harmonizome dataset NIBR DRUG-seq U2OS MoA Box Gene Expression Profiles
Set type: drug perturbation
Association: gene-drug perturbation associations by differential expression of gene following drug perturbation
Measurement: gene expression by RNA-seq

Increased expression (7):
- RPL35 (ribosomal protein L35)
- TMEM258 (transmembrane protein 258)
- FAU (FAU ubiquitin like and ribosomal protein S30 fusion)
- NDUFB11 (NADH:ubiquinone oxidoreductase subunit B11)
- LGALS1 (galectin 1)
- MRPL41 (mitochondrial ribosomal protein L41)
- UXT (ubiquitously expressed prefoldin like chaperone)

Gene set: BB-36-JL06_0.01uM
Dose=0.01uM, N-[5-(6-Chloro-1-methyl-1H-indol-2-yl)-pyridin-3-ylmethyl]-ethanesulfonamide, Cytochrome P450 11B2 (Aldosterone Synthase) Inhibitors targeting CYP11B2 (Novartis, 58215567)
Link: https://pubchem.ncbi.nlm.nih.gov/compound/58215567
